Organism: Homo sapiens
Source: Harmonizome dataset LINCS L1000 CMAP Signatures of Differentially Expressed Genes for Small Molecules
Set type: small molecule perturbation
Association: gene-small molecule associations by differential expression of gene following small molecule perturbation
Measurement: gene expression by L1000 assay

Increased expression (99):
- 1060P11.3
- ABCF1 (ATP binding cassette subfamily F member 1)
- ADCY9 (adenylate cyclase 9)
- ALDOB (aldolase, fructose-bisphosphate B)
- ARG2 (arginase 2)
- ASPN (asporin)
- AZGP1 (alpha-2-glycoprotein 1, zinc-binding)
- BID (BH3 interacting domain death agonist)
- CA2 (carbonic anhydrase 2)
- CA4 (carbonic anhydrase 4)
- CAPG (capping actin protein, gelsolin like)
- CASP10 (caspase 10)
- CD24 (CD24 molecule)
- CD40 (CD40 molecule)
- CD74 (CD74 molecule)
- CDC42EP3 (CDC42 effector protein 3)
- CHGB (chromogranin B)
- CKB (creatine kinase B)
- COL1A2 (collagen type I alpha 2 chain)
- COL3A1 (collagen type III alpha 1 chain)
- CPE (carboxypeptidase E)
- CTNND1 (catenin delta 1)
- CYBRD1 (cytochrome b reductase 1)
- DAXX (death domain associated protein)
- DENND1B (DENN domain containing 1B)
- DIPK1A (divergent protein kinase domain 1A)
- FGFR2 (fibroblast growth factor receptor 2)
- FILIP1L (filamin A interacting protein 1 like)
- FLT1 (fms related receptor tyrosine kinase 1)
- FMO5 (flavin containing dimethylaniline monoxygenase 5)
- FOXF2 (forkhead box F2)
- FRZB (frizzled related protein)
- FZD1 (frizzled class receptor 1)
- FZD5 (frizzled class receptor 5)
- GJA1 (gap junction protein alpha 1)
- GREM1 (gremlin 1, DAN family BMP antagonist)
- GRIA2 (glutamate ionotropic receptor AMPA type subunit 2)
- GSDMB (gasdermin B)
- GSTA1 (glutathione S-transferase alpha 1)
- GULP1 (GULP PTB domain containing engulfment adaptor 1)
- H1-2 (H1.2 linker histone, cluster member)
- H2AC6 (H2A clustered histone 6)
- H2BC21 (H2B clustered histone 21)
- H2BC5 (H2B clustered histone 5)
- H3C10 (H3 clustered histone 10)
- HAT1 (histone acetyltransferase 1)
- HLA-DPA1 (major histocompatibility complex, class II, DP alpha 1)
- HLA-DQA1 (major histocompatibility complex, class II, DQ alpha 1)
- HLA-DRA (major histocompatibility complex, class II, DR alpha)
- HOXB2 (homeobox B2)
- HSPA4 (heat shock protein family A (Hsp70) member 4)
- HSPB3 (heat shock protein family B (small) member 3)
- ID4 (inhibitor of DNA binding 4)
- IPO13 (importin 13)
- JCHAIN (joining chain of multimeric IgA and IgM)
- MAOA (monoamine oxidase A)
- MBOAT7 (membrane bound acylglycerophosphatidylinositol O-acyltransferase MBOAT7)
- MMP2 (matrix metallopeptidase 2)
- MT1F (metallothionein 1F)
- MT1G (metallothionein 1G)
- NFE2L2 (NFE2 like bZIP transcription factor 2)
- NT5E (5'-nucleotidase ecto)
- NVL (nuclear VCP like)
- PAF1 (PAF1 component of Paf1/RNA polymerase II complex)
- PCK1 (phosphoenolpyruvate carboxykinase 1)
- PCK2 (phosphoenolpyruvate carboxykinase 2, mitochondrial)
- PCP4 (Purkinje cell protein 4)
- PDE8B (phosphodiesterase 8B)
- PIK3CA (phosphatidylinositol-4,5-bisphosphate 3-kinase catalytic subunit alpha)
- PLA2G4A (phospholipase A2 group IVA)
- PLPP3 (phospholipid phosphatase 3)
- PPP1R10 (protein phosphatase 1 regulatory subunit 10)
- PTPRK (protein tyrosine phosphatase receptor type K)
- RAB21 (RAB21, member RAS oncogene family)
- RAI14 (retinoic acid induced 14)
- RGCC (regulator of cell cycle)
- RNASE1 (ribonuclease A family member 1, pancreatic)
- RTN1 (reticulon 1)
- SCGB1D2 (secretoglobin family 1D member 2)
- SERPINA1 (serpin family A member 1)
- SEZ6L2 (seizure related 6 homolog like 2)
- SLC27A3 (solute carrier family 27 member 3)
- SLC5A3 (solute carrier family 5 member 3)
- SMC3 (structural maintenance of chromosomes 3)
- SST (somatostatin)
- STS (steroid sulfatase)
- SUPV3L1 (Suv3 like RNA helicase)
- SWAP70 (switching B cell complex subunit SWAP70)
- TBXA2R (thromboxane A2 receptor)
- TESK1 (testis associated actin remodelling kinase 1)
- TLK2 (tousled like kinase 2)
- TMEM158 (transmembrane protein 158)
- TNFRSF21 (TNF receptor superfamily member 21)
- TRAP1 (TNF receptor associated protein 1)
- UBE2J1 (ubiquitin conjugating enzyme E2 J1)
- VEGFA (vascular endothelial growth factor A)
- WFS1 (wolframin ER transmembrane glycoprotein)
- ZBTB16 (zinc finger and BTB domain containing 16)
- ZNF589 (zinc finger protein 589)

Decreased expression (70):
ALDH1A3, ANP32E, ARL6IP5, BEX3, BICC1, BMI1, BST2, C1R, C1S, CD59, CSRP1, CXCL5, CXCL8, CYBA, CYP1B1, DHRS7, ELK3, FABP5, FKBP11, GOLGA8A, GPATCH8, GPX3, GPX7, GRAMD1B, HOXB7,
HOXC6, IFI44L, KAZN, KRT10, KRT14, KRT17, LAMB1, LAMC2, LEPR, LMCD1, MRPS30, NCBP2, NFIB, NPC2, PAK1, PROS1, PTN, QDPR, RARRES1, RBM3, RBP1, RGS2, RPL37A, RPS26, S100A2,
SCD, SELL, SERPINA3, SERPINE2, SFN, SFRP1, SGCB, SNHG32, SPRR1A, SRP72, SSBP1, TAGLN, TBC1D4, TGFBI, TNFAIP2, TRBC1, TSPAN8, UAP1, UPK1B, YME1L1

Gene set: BRD-A04756508_NORGESTIMATE_HCC515_24.0_h_10.0_um
